Gene set: CRCGN014_HEPG2_24H:F06
Species: Homo sapiens
Database: Harmonizome dataset Carcinogenome Chemical Perturbation Carcinogenicity Signatures
Description: ethylene thiourea 39.4 um perturbation at 24 h in HEPG2 (Carcinogenome)
Set type: small molecule perturbation
Association: gene-small molecule perturbation associations by differential expression of gene following small molecule perturbation
Measurement: gene expression by L1000 assay

Increased expression (15):
- CXCL2 (C-X-C motif chemokine ligand 2)
- ABCC5 (ATP binding cassette subfamily C member 5)
- PRR15L (proline rich 15 like)
- PLSCR1 (phospholipid scramblase 1)
- CHMP6 (charged multivesicular body protein 6)
- STK10 (serine/threonine kinase 10)
- HERC6 (HECT and RLD domain containing E3 ubiquitin protein ligase family member 6)
- AMDHD2 (amidohydrolase domain containing 2)
- TIAM1 (TIAM Rac1 associated GEF 1)
- NOTCH1 (notch receptor 1)
- EPHB2 (EPH receptor B2)
- RRS1 (regulator of ribosome synthesis 1)
- UBQLN2 (ubiquilin 2)
- TCEAL4 (transcription elongation factor A like 4)
- MCM3 (minichromosome maintenance complex component 3)

Decreased expression (20):
IARS2, SLC35F2, PLK1, TLCD3A, ST6GALNAC2, FASTKD5, PKIG, CNDP2, TLR4, ZMIZ1, LDHD, HMGCS1, NGRN, EIF5, CDC25B, ERBB2, SLC7A5, RPS6KA1, NVL, HMG20B
